CCDC61
Homo sapiens, CM4AI KOLF21J CRISPRi Gene Perturbation Atlas, Harmonizome

Up-regulated genes (228):
ABCA10, ABCC11, ACE2, ACSL1, ACSM4, ADAM8, ADCY4, ADGB, ADGRA1, ADH1A, AGR2, AGXT2, AIPL1, AJM1, ALPG, AMER3, AQP1, AQP7, ARHGAP36, ARHGDIG, ARMS2, ARPP21, ATP13A4, ATRIP, BOLL,
BTNL2, C17orf107, C19orf67, C1orf146, C6orf120, C6orf89, CA5A, CAMK2A, CASP4, CCDC170, CCDC198, CCDC87, CCL18, CDC20, CDHR5, CELA2A, CERKL, CFAP65, CFB, CGNL1, CIMAP2, CLCNKB, CLDN14, CLDN9, CLEC18C,
CLEC20A, CLEC2A, CNTF, CNTNAP5, CORT, CPED1, CRX, CSMD3, CSPG4, DCAF8L2, DLX4, DMTN, DNAAF19, DNTTIP1, DRC5, DYDC1, EFHC2, EIF2AK4, ELOVL3, ERAP2, ERAS, ERMN, F2RL2, FAXDC2, FETUB,
FGF6, FIBIN, FNDC5, FOXD1, FOXE3, FSTL4, FYB1, GABRG3, GAD2, GAL3ST2, GARIN6, GATA4, GBX1, GDNF, GPD1L, GPR108, GPR137, GPR146, GPR150, GPR45, GPT, HEATR9, HIC1, HPR, HPS3,
HRH4, IER5L, IL22RA2, IL23R, IL37, IZUMO4, KAT8, KCNE1, KCNG3, KCNK15, KLF5, KLHL35, KLK2, LCN15, LOC124900192, LPA, LPO, LY6G6D, MAP3K19, MCCD1, METRNL, MISP, MKRN3, MLN, MPPED1,
MTOR, MYCL, MYL10, NOTCH2NLB, NPC1L1, NR2C2, NR5A1, NUSAP1, NYAP2, OC90, OLFM3, OOSP1, OR11H4, OR14A16, OR2B6, OR51M1, OR56B2, OR56B4, OR5H6, ORMDL1, OSTN, OTOF, P2RX6, PATE4, PAX3,
PAX5, PAX9, PCDHGA4, PCP2, PDE7B, PDGFD, PHGR1, PHOSPHO1, PRAP1, PRF1, PROC, PTH2, RAB7B, RABL2B, RBP4, REM1, RGPD4, RHAG, RIIAD1, RNASE11, RNF17, RNFT1, RPEL1, RS1, S100A1,
S100B, SBNO1, SDR16C5, SEL1L2, SEMA3B, SFTPB, SLC11A1, SLC15A5, SLC2A11, SLC34A3, SLC35D3, SLC35G5, SLC35G6, SLC6A12, SLC6A3, SMIM14, SOST, SOWAHB, SOWAHD, SOX11, SPATA22, SPATA31H1, SPATS1, SRPX2, SST,
STMN2, SUSD2, SYNGR1, SYT15, TAS2R13, TBX20, TCAP, TEX19, TFAP2E, TIGD3, TLDC2, TLR10, TMEM72, TMPRSS11D, TP63, TPSB2, TRAPPC9, TRIM31, TSHZ1, TSPAN32, TSPYL4, TTC9B, TTR, TWIST1, UBR1,
USP11, ZBTB34, ZKSCAN4
